Perturbed factor: STAT3 (DataSet_03_262)
Organism: Homo sapiens
Source: KnockTF
Method: differential expression after knockdown or knockout of a transcription factor or cofactor; direction is not given

Most changed genes, in the source's order (500):
AKAP12 INPP5D STAT3 CALCRL IGFBP3 LIFR TARP LRRC31 NPAT COL5A2 SYNJ1 HSD3B2 SORD MSMO1 KAT2B RASA1 PRKAR2B SLC38A2 MATN2 ZAP70 ADD3 EXTL2 RELN EP300 CITED2
STK39 ABCC1 GLUD1 MEIS1 ARHGEF12 TRAM2 AGR2 ENPP5 CDC27 RBAK CPSF6 KLF10 SERPINB5 PPM1K ZZZ3 AKR1D1 UGDH SLC26A2 UGT2B15 ADSS2 RHOU INSIG1 RHOB ABHD2 NCOA4
FBXO38 CTNND1 ACSL3 ABCC4 ZNF195 NCOA7 TMPRSS2 KRT8 MAPK6 SNX25 PA2G4 NAIP FOS HS3ST1 PTPRR DSP HOXC13 RNF6 GHR NPPC ATP2B1 LRBA MEST MKLN1 KCNJ2
CLDN12 SEC24A CAPRIN1 PIK3CB USP14 STXBP1 PPP2R2A HSD3B1 KLK4 AMIGO2 PACSIN2 ID2 CBLB PDE4A INPP4B ME2 SSBP2 ADAMTS1 KDM3A DHCR24 MANEA ACP3 SI EIF5B IDE
CHD8 PTPN11 COLEC12 RAB6A FKBP5 USP10 LRRC14 ACTN4 WWTR1 CRY1 ST6GALNAC1 ZNF318 ACTR3 VCL PTEN HLA-DOA SS18 MSH3 ACTG2 PPP3CB SRSF2 TRIM36 TFRC SLC16A6 APOD
H1-0 FERMT2 DSC2 MPHOSPH9 GABRB3 PCDH11X APC ARID1A SKIL THOC1 TARBP1 PHYH COPS2 UAP1 EIF2S3 ATP11A ABR SNRK UGT2B17 CDK8 DNM1L PLCB4 ZSCAN26 SPP1 PMS1
PPIB ESD PIK3R1 FBXW2 ZIC2 SYTL2 UBE2V1 JUP RNF182 PPFIBP1 LOX EIF3I TUBGCP3 FMO5 SMC6 GCH1 LAMC1 ALDH1A3 GOLIM4 NSF TSNAX ARCN1 WASF3 GSK3B PAK2
NRIP1 UBE2G1 MYC DYRK1A PEG3 MTDH PIAS1 MME GPI NSD1 CLCN3 KAT7 TAF1 PRKD1 IDI1 PRDX3 FYRD1 PTK2 KDM5D TWF1 WWP1 LGALS8 LCP1 UBE2E2 AGL
BAZ1A ZFX PAWR TBC1D1 SORT1 IMPA1 KLF4 SNX19 MRPS27 XBP1 ACO1 MMP2 RAB4A ACAD8 KLF5 MAZ SIRT1 ATF3 ST13 RNASE4 IPO5 DDX5 PKIB PRKACB CSTB
NAT1 NCK1 FGL2 GRB14 RIPK1 PRKAR1A CDKN1A CARM1 APP NRF1 SREBF2 GALNT1 RBMX H3C10 KTN1 SDC4 HLTF CRAT ODC1 SLC22A1 PATZ1 SLBP HNRNPF MAP3K8 NPC1
QSOX1 SEC14L1 ADAM9 RAD50 RNF4 SMARCC1 SMS PYGB SSR3 AKR1C1 UBE3A PNRC1 RHOH MXI1 DYNLT3 KDM5B ANKH TFG ST7 STS ZNF148 NUP58 HSD17B6 RANBP9 ERGIC2
CEACAM5 SMAD7 IFNGR2 NCOR1 TBP YWHAZ AFF3 RHOA JUN SPDL1 GNAQ TOB1 ERO1A HERC3 ATP6V1A VPS41 BMPR1B FUCA1 TRIP4 CYP51A1 GRB2 ATAD2 OTUD4 EXT1 TRIM35
EXT2 PTPRM MLLT3 ATF6 DTL LSS HEY2 ADARB1 CLGN SMARCD1 ZNF267 JUND DNAJC3 TIA1 CDK4 AMD1 GADD45G KCNAB3 SMAD3 INPP5A SRP19 SEPTIN7 EGFR TMEM39A EFCAB6
ALDH2 HADHB ARF6 ETV1 HERC1 NFKB1 GCG SART3 ABI2 HSD17B3 TMF1 YWHAH PLA2G4A CALD1 MTHFR ACAT1 CCNC TRPC1 SMARCAD1 ACADM MERTK PGM2 LPP C1orf116 CYP3A4
NCOA3 EPS8 MID1 HSD17B4 ROR1 BPTF AKR1C3 TNFAIP8 FMOD PRKAA1 NR2C1 HIVEP3 PDIA5 TLE1 IDH1 DUSP4 RNF14 HSPA5 MAPK8 LONRF1 AFF1 PDE7A PSMA1 KHDRBS1 HOXC9
TRPS1 TGIF1 RLN2 VEGFB NCOA6 HOMER2 NUCB2 MTMR9 PGRMC1 GNAI2 ADH5 GDI2 PLPP1 AKAP13 AKAP1 SLCO1B3 WDR77 PSMA5 GCLM ZNF211 SDCBP ZNF77 C1D RAD54L2 SLC22A3
SCNN1A CLK1 ATP2B4 ANTXR1 GTF2I DECR1 RAD9A SLC9A6 ZNF268 GTF2E2 FBXO7 PHLDB2 RPAP3 VAPA ATP1A1 TRIM68 ITGA3 AIMP1 MMD EPS15 ZNF174 AATF FASN GET1 DNTTIP2
UXT FKBP4 TSG101 HMGCL NR4A1 SKP1 GGCX C1orf21 RCHY1 NFIA ARHGAP11A NCOA1 GCA PEPD NCOR2 NDUFA12 SOD3 SUSD6 MOCOS GOLPH3 NSD2 S100A11 TMED2 TUSC3 BMPR1A
NEDD4L COMMD1 YY1 IQGAP2 GOLGA1 COX5A PTPN9 GEM CLK2 EFNA5 ADK DDR1 NONO CTDSP2 RECQL RCN1 MAP4K5 LAT2 SUCLG1 SASH1 NMI FAM3C ZMIZ1 OGT PCSK6
SOCS2 ITGAV ERI2 CAPZA2 HSPA2 CA12 ALCAM NCBP2 SERP1 ETFA CCNG2 RNF2 RPLP0 GALK2 LASP1 IRF2 PXN SVIL ACADSB CPD CRYZ IL1R1 DDO IL11 DLG4
